MAPKAPK5 knockdown 96h MCF7
Homo sapiens, Enrichr library L1000 Kinase and GPCR Perturbations

Set type: genes differentially expressed after knockdown, knockout, mutation or overexpression of the named gene
Resource: https://clue.io/

Up-regulated or higher (300):
AAK1, ABCC10, ACO2, ACTB, ADAMTS8, ADAMTSL2, AGBL3, AJAP1, AKAP13, ARL2BP, ASIC3, AVPR1A, B4GALT3, BCL7B, BET1L, BMPR2, BPESC1, BRINP2, BRS3, BTF3P11, BTRC, BZW2, C22orf46P, CACNA1C, CACNA1E,
CAMK1G, CARD14, CCDC144A, CCN4, CDIP1, CDK20, CDK5R1, CEP164, CFAP68, CHAC1, CHAT, CHRNB4, CIB2, CLCA3P, CLOCK, CNGA1, CNGB1, CNNM2, COQ4, CPLANE1, CRYGA, CSNK1E, CST8, CYB561, DELE1,
DENND2A, DENND6B, DKFZP434C153, DLGAP1, DLX4, DMC1, DNAH9, DNAJC16, DOP1A, DRG2, DUSP21, EEA1, EEF1A2, EEF1G, EFCC1, EIF1B, ELL, EML2, ENTPD4, EPCIP, ESRRB, ETNK1, EXOSC1, FAM13C, FAM186A,
FBXW10B, FCGR1A, FEM1B, FLJ13224, FLJ21369, FOXB1, FRK, GABRQ, GARNL3, GAS8-AS1, GCM2, GCNT4, GDAP2, GJA9, GLP2R, GLYR1, GNA12, GNAS, GNRHR, GOLPH3, GPC1, GPR39, GPR4, GRIA3, GRIK1,
GRIK4, GRIN2A, GTPBP1, GUCY1A2, HCG4B, HCLS1, HCN4, HECW1, HNRNPA3P1, HPS1, HRH4, HS3ST3B1, HSD17B11, HTR1A, HTR4, IBA57, IDUA, IL3, IMPG1, INPP4A, INPP5B, IRGQ, ITGB1, KCNA4, KCNH6,
KCNIP1, KCNK10, KDM4A, KDM6B, KLHL35, KLHL4, KLHL9, KNL1, KPNA2, LOC100127886, LOC100129648, LOC100130354, LOC646934, LRRN2, LY6G6E, LY9, MAGEA8, MAGEL2, MAP1A, MAP3K13, MAPRE2, MAU2, MC5R, MCF2L2, MECP2,
MED9, MEF2D, METRN, MGC13053, MGRN1, MKRN3, MKRN7P, MMP28, MOCS1, MR1, MRTFA, MTRF1L, MZF1, NAA60, NCOR2, NCR2, NDUFAF7, NME1, NOVA2, NOX3, NPHP1, NPVF, NR2F6, NR5A2, NRL,
NRSN2, OCRL, OR1E1, OR2F1, OR2H1, OR2J2, OR3A1, OR7A10, OR7E19P, OSBPL7, P2RX2, PCDH11X, PCDHGC3, PCNX2, PCSK7, PDE4C, PDE6C, PDHX, PDK2, PDPN, PEX26, PIK3C3, PLA2G2F, PLA2G6, PMCHL1,
PMS2P4, POLR1D, PPBPP2, PPP4R2, PRCC, PRKCQ, PRMT2IP, PRO2964, PRPH2, PSORS1C1, PYGO1, RAD21L1, RARS2, RASAL2, RBM26, RBM34, RING1, RMND5A, RNASEL, RNF185, RORB, RPL23A, RPL30, RPL8, RPS18,
RPS27A, RPS3A, RPS6KA6, RPS7, RRH, RUNX1, SCAND2P, SCN7A, SCRN3, SGSM2, SHBG, SHISAL1, SIRT3, SIRT5, SLC25A22, SLC30A4, SLC4A10, SLC6A9, SNRNP27, SPATA1, SPATA31F2P, SPATA6L, SPO11, SRC, SRD5A3,
SREBF2, STK38, STXBP5L, SYK, TACR1, TBC1D30, TCF20, TEAD3, TEX14, TEX261, THRA, TMEM143, TNR, TPT1, TRANK1, TRAPPC14, TRIM48, TRIM62, TRPC3, TRPM6, TSNAXIP1, TTTY2, TUBG2, TULP1, UBE2I,
UBE3A, USP27X, USP49, VAC14, WIZ, WNT6, WRNIP1, ZBTB40, ZBTB7A, ZC3H11A, ZFR, ZMYM4, ZNF157, ZNF235, ZNF355P, ZNF407, ZNF440, ZNF460, ZNF484, ZNF549, ZNF550, ZNF674, ZNF749, ZNF80, ZNF821

Down-regulated or lower (300):
ABCG4, ACBD4, ACTR6, ADAM20, ADARB1, ADPRH, AGFG2, AKAP3, ANAPC10, ANKLE2, AQP6, ASIC2, ATP5F1B, AVPR2, B3GALT1, B3GNT4, BRAP, BRF1, BUB1, BUD31, C14ORF56, C2CD2L, CA5B, CAMKK2, CAPN11,
CCHCR1, CCT8L2, CD320, CDC25A, CDC25C, CDC5L, CDCA3, CDK1, CELA2A, CELA2B, CELA3A, CELA3B, CENPC, CEP152, CFAP410, CGGBP1, CGREF1, CHAF1B, CHMP4A, CHRNA10, CHRNA2, CHRNB1, CINP, CLDN9, CMKLR1,
CNOT4, COA1, CRLF2, CRX, CSE1L, CSN1S1, CSNK1G1, CTRC, CYP7B1, DBR1, DCAF13, DCLK2, DHX16, DKFZP434A062, DONSON, DTNB, EEF1B2, ENTPD2, ERC2-IT1, ERCC6L, EYA3, FBXO24, FEV, FLRT1, FOXL1,
FRMD4B, FSHR, FUT7, GALE, GBX2, GEMIN2, GEMIN7, GLUD2, GNAT3, GOLGA2P5, GPATCH4, GPKOW, GPN3, GRPEL1, GSN-AS1, GSTCD, GUCA1B, H2AC15, H2AC16, HAUS6, HCRTR2, HECTD4, HERC4, HFE, HJURP,
HLCS, HOXB5, HOXB6, HOXD9, HPSE2, HRH3, HSF2BP, HTT, HYAL3, HYDIN, IAPP, IDI2-AS1, IFNB1, IL27RA, IL9R, INCENP, ING1, INS, ITCH, ITGB3, JPT2, KATNA1, KAZALD1, KBTBD4, KCNK7,
KIF15, KIF20B, KIFBP, KIR2DL1, KIR2DS3, KIR3DX1, KPLCE, KRT19P2, KRT38, KRT8, KRT85, KSR1, KYAT1, LBX1, LILRB5, LOC100287483, LOC644450, LONRF3, LRP5L, LTBR, MAG, MAPKAP1, MAPKAPK5, MBTPS2, MCM3AP-AS1,
MGAT5, MIS18A, MLLT10, MLX, MNX1, MPL, MRPL20, MRPL42, MRPS16, MTERF1, MTHFR, MUC7, MUC8, NDC1, NDUFA1, NDUFB3, NECTIN1, NEDD8, NEUROG3, NF2, NFYB, NKX6-1, NOS1, NOSIP, NPFF,
NR2C1, NRF1, NT5C, NUBPL, NUDT7, NUP37, NUP85, OPRM1, OR12D2, OR7C1, PALB2, PARD3, PARP2, PCDHA2, PCDHGA10, PCMT1, PDCL, PGAM1, PHLDB1, PICALM, PLK4, PNLIPRP1, POLG, POLR2L, POP7,
POU6F1, PPIAL4A, PPIC, PREX2, PRKACG, PRY, PSIP1, PSMC1, PTPN11, PTTG3P, PVT1, RACGAP1, RAD51B, RAX, RECQL5, REG1CP, RFXAP, RIF1, RITA1, RNGTT, RPL10, RPL17, RPL27, RPL29, RPL3,
RPL4, RPS16, RPS27, RPS2P45, RPSA, RRN3P1, RRP1, RRP7A, RTEL1, S100A5, SACK1E, SAP30L, SETDB1, SH2D3A, SHCBP1L, SHPK, SIGLEC8, SIM1, SIRPB1, SLC19A1, SLC25A40, SLCO1A2, SMIM8, SNRPA1, SNX1,
SOX14, SPAM1, SSX3, STAB2, STRN, SUV39H1, TAF12, TARBP2, TBCD, TBL1Y, TBX10, TCF3, TECTA, TEDAR, TEX13B, TFIP11, TIMM9, TLE1, TLR8, TLX1, TMLHE, TMPRSS5, TRPM8, TRPV1, TSPAN4,
TTTY14, TUBA8, UBC, UCP3, USP14, VANGL1, VCPIP1, VENTX, VPS26C, VSX1, XPO4, XYLB, YME1L1, YY1, ZBTB14, ZCCHC4, ZIC4, ZNF208, ZNF250, ZNF257, ZNF384, ZNF473, ZNF7, ZNF839, ZP2
